Organism: Homo sapiens
Source: Enrichr library Table Mining of CRISPR Studies
Set type: hits from tables of published CRISPR screens

Genes (10):
MAPK3, MTOR, PIK3R1, PIK3R2, PPP2CA, PPP2R5D, PPP2R5E, RAC1, RAF1, RHEB

Gene set: Mutations ofc occipital mtor frontal, PMC5648772 (Table1)
Study: PMC5648772
